Organism: Homo sapiens
Source: Enrichr library LINCS L1000 Chem Pert
Set type: genes differentially expressed after treatment with a drug or compound
Resource: https://clue.io/

Up-regulated or higher (68):
ABCB6, AGRN, ASS1, ATF7IP, ATP6V0A1, ATP6V0A2, CA5BP1, CAPG, CCND2, CD40, COMMD8, COPE, DAP, DPM3, EN1, ENDOU, GRK6, HMOX2, HTR2C, HTR3A, IDH3G, INTS9, ITCH, KAT7, KCNJ12,
KIF15, KRT85, LHCGR, LOC220594, LONP2, LTBP3, MAP2K2, MAPRE3, MEIS3P1, MIIP, NBR1, NCR3, NFIB, NPY6RP, NSG2, ODR4, OGT, OR1D2, P4HA2, PGAM1, PGGT1B, PLCE1, PNP, PPARG, PPP6R1,
PRC1, PROM1, PRY, RAD50, RPS6KB1, TANC2, TJP1, TLL2, TMEM156, UBAP2L, UCP3, WASHC3, ZNF821, ZNF83, ZNF862, ZWINT, ZXDB, ZXDC

Down-regulated or lower (56):
ADCY2, ADD3, AKAP9, ALDH9A1, ALDOA, ANKRD12, AOX1, ARHGAP25, ARHGAP33, ATP2A3, BABAM2, BEND5, BEX4, BIRC3, BLK, CAP2, CASKIN2, CD33, CD6, CD81, CEP57, CGREF1, CLEC1B, CLEC7A, CLN3,
CNOT3, CNOT8, COX17, CRIM1, DENR, EIF5A, EP300, ERAP1, FKBP4, GPD2, GPR161, HBB, HNRNPH2, HRH3, IFNA2, MISP, MYBL2, NALF2, PODNL1, RFX5, RPA3, RPIA, TCFL5, TFDP1, TRAPPC6A,
VIPAS39, ZNF787, ZNF79, ZNHIT3, ZNHIT6, ZSCAN18

Gene set: CPC009 MCF7 6H-BRD-A98444709-10.0
